Organism: Homo sapiens
Source: KnockTF
Method: differential expression after knockdown or knockout of a transcription factor or cofactor; direction is not given

Most changed genes, in the source's order (500):
ANKRD11, NAA15, EFNB1, TMSB4Y, SLC18A3, PSG7, COL19A1, IGSF1, REM1, GAL3ST4, RPL3L, SGCG, SST, H2BC11, ZNF549, MORN1, CCT8L2, HHLA1, HSD17B3, GZMA, GALNT12, CYSLTR2, SEMA3A, CFAP70, WNT7B,
CCDC87, CPA3, F2RL1, PLAC4, SPO11, SPTB, CETN1, ATXN2L, ACP5, PARG, PLEKHA6, SLC26A2, DDR2, GSTT2, KLK11, RYR1, PLIN1, KCNK3, CD180, SPINK2, GRIN2A, CHRNB2, IL10, CNTN5, MAGEB1,
ALX3, F13B, SRY, MAS1, HOXB1, LGALS2, MTNR1B, SLC9A1, REG1A, ERCC4, SCTR, SERPINB4, KIR2DS4, USP53, A2M, NDE1, BAALC, FBXL15, DNAJC12, PIGN, MACROD1, RNF186, BARX1, GKN1, ARL14,
C1QTNF1, CCL24, PCDHGB6, TMEM209, WDR19, ENTPD3, APBA2, MLXIPL, DEFA5, MRPL52, H1-2, MMP15, ECE2, SLC5A2, ZXDB, CCDC7, PUS7L, HLA-DPB1, SCGB1A1, SRPK3, YBX2, ACOT9, PLLP, H2AC6, HMOX1,
C2CD2L, APOH, ICAM5, TNFSF4, H4C8, CST7, SLCO3A1, TBC1D19, MYCT1, MC3R, ZBTB40, OR5I1, TAPBPL, COL8A2, COL6A3, NKTR, IFI27, ACSL4, NID2, KBTBD11, ACAP1, SLC16A4, DUSP9, CCK, RNASE2,
CLPS, EXTL1, MATN4, AGRP, ALOX15, CHIT1, KRT14, GABARAPL3, CACNG2, CTAGE11P, TRPM4, FAM106A, LPAR3, RSPH6A, PLA2G2E, SSR3, OR10J1, FGA, MFGE8, TRPM8, ADGRB2, BTK, PDE9A, SPIB, KRT31,
SPINK4, CCR8, CLCN1, ITK, GTF2H2B, MELTF, LAIR2, PIBF1, CRMP1, TAGLN3, PHF20L1, AHR, ZEB2, GSTT1, ACTA1, GMFG, IFI44L, FARP2, KIAA0513, CHL1, VSIG4, IL10RA, SNAP91, RAB3A, RNF2,
CTNNA2, SIT1, CR2, SV2B, GGT5, CPEB3, APOC3, SLC14A1, PNOC, PPM1E, CLCNKB, HPD, ANKRD1, ASGR2, GRB14, PRKCE, NALF2, ABCB8, SLCO1B3, KCNQ3, LY96, RDH16, CRYBB2, CD3G, SLC10A2,
TPSB2, RHBDL1, ZNF132, LECT2, HNF4G, CRYGA, LAX1, REG1CP, ZBP1, LHX5, CSN1S1, CACNA1E, H2BC3, H1-4, NFIX, CSDC2, WNT7A, KCNK2, LY9, SCN1A, GRIN2C, PRG2, NBEAL2, MLC1, ARHGAP33,
SSTR3, KRTAP5-9, CEBPE, H1-5, SSTR4, APOBEC3F, SCAI, SPICE1, WFDC8, MYH7B, CYP2C19, PHLDB1, PGK2, TSPY1, ZNF154, PLEKHO1, SIL1, KLC2, PARP8, NINJ2, CLSPN, LRP1B, DUOX2, MYOT, TESMIN,
DHRS9, THNSL1, ANGPTL3, SYNPO2L, SLC27A6, PRX, FBXO40, RERGL, PLA2G2D, ACTL7A, ZCWPW1, KIF24, PNPLA3, FAM120C, ELOA2, KRTAP1-3, SCRT1, GFRA4, NPPC, TAS2R10, DEFB126, EMX2, NAALAD2, KCNC2, SLC44A1,
ID3, LEMD3, MYL10, TAS2R1, GALT, CD53, NOVA2, YOD1, CCZ1, CDIPT, ST3GAL2, PRL, RFPL2, KCNC3, MAST3, HSPBAP1, SLC29A3, CNGB3, COX11, DGKH, LMTK1, CYLC1, ZNF614, MAPK3, MAGOHB,
SOAT1, SCG2, BCL9, BCAS1, ELMO1, FMNL1, CACNA2D2, HSPA4L, SERPINA6, NR1H4, TULP1, TXK, CCL22, OCM2, FRMD8, CLDN14, TCEAL2, ARSF, FCGR1BP, CDH22, CYBRD1, ASAP3, LIN28A, CRNN, C19orf73,
ZNF556, ANGPT4, FBXO24, CHRM4, PLVAP, ZNF506, TMPRSS6, CBL, GLRA2, ODF2, CYP4F2, PRRG4, ANKRD40, RNASE1, GLDC, DYNC1I1, PCBP3, ASB9, FAM50B, SPINK1, RASL10A, GUCA2A, NKX3-2, APOBEC1, UCP3,
AMOT, LIAS, TMC7, TRIM17, ASTE1, CCPG1, NPFFR1, PRND, LRRC23, ZCCHC24, IL12RB1, CAMK2A, NFAT5, BTN3A2, IGFBP3, ETV4, SLC38A12, PLEKHA5, DBNDD1, ZFP30, ADCY2, DYNC1LI2, NUCB2, ATP1A2, B4GALNT1,
ALOX12P2, MTRF1L, STT3A, USP20, MED1, RIN1, CYP4F11, RFPL3, SULF1, BTG3, TAGLN, NCDN, MAPK9, ZNF287, TFPI2, LMAN1, SERINC1, CDH5, HSD17B4, PLAT, LAMC2, SERPINF1, BASP1, SLC1A3, PAN2,
IFIT1, LGALS9, UNC119, PLXNA3, NT5E, F2R, NRGN, GPSM3, PROM1, LMO3, CXCL1, ABCG1, CDC25A, RAMP1, GIT2, ANOS1, CRABP1, PLAG1, KISS1, F10, TTLL1, MDM4, SYNGR3, ITGB7, BIK,
TSPOAP1, S100A12, FCN3, BDKRB2, RXRG, SLC38A3, ZBTB6, MAPK12, PTGIR, CLC, LY6D, IL18, MAP3K10, REN, NR0B2, TLL1, SERPINB7, MAGEC1, GLI1, CLEC10A, HP, NTNG1, C9, TULP2, ASGR1,
HNRNPA3P1, SLC4A10, TBX19, CDH19, NKX2-2, PRB3, SCN8A, ADGRE1, ZNF667, GPR19, LHCGR, DSC1, ENTPD2, PROX1, CCR9, TP53TG5, CHRNB4, OPRK1, H2BC13, SOX30, INHBC, CACNB4, BAGE, EPB41, CD40LG,
KRT13, GIPR, CYP2C18, RAX, SSTR1, OR2J2, MDK, APLP1, PLEKHB1, CTNND2, CD74, FBP1, SLC19A1, CORO2B, GRIA1, CDH17, INHA, ANXA10, C6, DEFB1, BMPR1B, RGSL1, TBL1Y, MEGF9, DOCK2

Perturbed factor: GFP (DataSet_03_111)
